Organism: Homo sapiens
Source: Enrichr library RNAseq Automatic GEO Signatures Human
Set type: genes differentially expressed between conditions of a GEO RNA-seq study

Up-regulated or higher (250):
FAM43A, SSTR2, EMP2, GPR37, SPSB4, GAS7, STARD8, PYGM, CSRNP1, EFNB2, DSEL, KCNK3, SYNGR2, SYNM, AHNAK2, RBM20, SLIT1, CRISPLD2, PRX, IQCN, ENC1, NINJ1, SSPN, CACNG5, CHST6,
PCDH8, EPHA2, FBLN2, TIPE1, PADI2, CHRNA1, KCNJ5, TNFRSF1B, PCDH17, SRXN1, RASL11B, ZBTB42, SSR4P1, RPH3AL, AQP1, NHERF1, C1orf115, EYA1, PDGFRB, ARID5B, KCNJ2, ABHD15, LDB3, FSTL3, SULF1,
TTYH2, NPTX2, ANGPTL2, SEMA3C, SREBF1, SLC7A5, FGFR2, LOXL4, SLC39A14, CPT1A, MAN1A1, JAG1, ECE1, SMOC2, NECTIN1, SEMA3G, PRLHR, EPHB3, ENDOD1, CMKLR1, GATA2, IGSF3, TES, DIPK2A, MYO18A,
ASB2, SHROOM3, SLC13A3, CNN2, HSPA2, CLDN6, CILP2, CXCL12, MCC, CCDC69, ITGB2, TLE3, S1PR3, ZCCHC24, TMEM273, SYNJ2, FZD9, SLC12A8, MAN1C1, PYGL, BDKRB2, SHISAL1, LIPG, CABLES2, PCDH18,
CARD10, DISC1, EPPK1, ESRRB, LDLRAP1, DUSP5, TBC1D8, THBS1, TMEM119, EPHA4, LGALS3BP, PTPN14, FZD8, ADD3, NEURL1B, DACT1, TMEM100, RAB20, CXCR4, TXLNB, CCDC88C, ADGRD1, FGFR1, MGAT5, VSTM4,
RPL5P32, POU3F1, ADCYAP1R1, HEYL, CSPG4, RREB1, FGFR3, NEUROD4, DUSP9, ZBTB7C, ELFN2, CALB1, THBS2, KIF19, CORO2A, SERPINB9, ZMAT4, FILIP1L, UNC5B, RGL1, DUSP14, CREM, PDLIM3, SLC45A4, SH3PXD2B,
NATD1, RND3, FAM222A, MBP, A4GALT, MARCHF3, ADCY7, ABCD1, CHST11, SLC6A17, FHL2, CSRP2, SOWAHA, PPL, EHD4, CRYBG3, CDO1, SNAI2, FOXO1, ESRRG, SLC29A3, GFPT2, WSCD1, GADD45A, CA4,
KLHL40, TNFRSF10D, CFAP61, TSPAN12, CHST3, LUM, RHBDD1, LAMC2, MYLIP, ACTL7B, NANOS1, C1QTNF1, RFPL4B, FBXL7, PALD1, LPAR3, ETS1, PDZRN3, GATM, KCNK5, NOS3, LRRC10B, CEBPA, SFRP1, RASD1,
TENM4, CBFA2T2, DISP3, SHISA2, TIPARP, NET1, RGS16, KANK2, BMF, KHDRBS3, GPR176, GALNT9, ELL2, SH3BP4, SIPA1L2, IRX2, EXTL1, SYNE3, NKD1, CDH7, PLEKHA6, SPATA31E1, SCARA5, TMCC3, CCM2L,
ADAMTS15, PPM1M, WFS1, PLXND1, CNTNAP2, BRINP2, GPR20, SLC7A4, SULF2, LZTS1, PRICKLE2, TNS3, LIFR, PAG1, SOX8, ISLR, NKD2, RPTOR, DLC1, GABRD, FZD7, SYNPO, TRPM2, SACK1G, CACNA2D2

Down-regulated or lower (250):
ACAT2, ACIN1, ACTR3, ACTR6, AGAP3, AHSA1, ALMS1, ARID2, ARID4A, ATCAY, ATL1, ATOSB, ATP6V1C1, ATP6V1D, AURKA, BAG1, BAZ1A, BAZ1B, BEND5, BFAR, BPNT1, C2CD2L, CAB39L, CACNB1, CCNB1,
CCNG1, CCSAP, CDC123, CDC23, CDC25A, CDK12, CDK2AP1, CENPC, CEP20, CEP89, CEP97, CERS2, CHCHD4, CNOT9, COPRS, COPS4, CPEB2, CRAMP1, CSTF2, CYB5D1, DCAF16, DDX17, DHX40, DIP2B, DLAT,
DNAJB1, DNAJC13, DNAJC2, DNAL1, DSC2, DTX4, DUSP3, DYRK1B, E2F3, ECPAS, EFNA3, EIF4A1, ELF2, EMSY, ERGIC2, ERO1A, ESYT1, ETV1, FAM174A, FAM32A, FANCG, FASTKD2, FAXC, FBXL19, FMC1-LUC7L2,
FUBP1, GPATCH3, GSR, GTF3C6, HACL2, HAUS2, HAUS6, HBP1, HEATR5B, HECTD1, HINT3, HNRNPDL, HSPH1, KCTD15, KCTD7, KIAA0753, KIF22, KIFBP, KLHDC2, KLHDC8B, KLHL18, KLHL42, KNSTRN, KPNB1, KRT40,
L3MBTL2, LAP3, LDLR, LHX9, LIN28A, LIN52, LIN54, LMNB1, LONRF1, LRRC49, LSM11, LZTFL1, MACROH2A2, MANEAL, MAP1A, MAP2K4, MARVELD1, MCM4, MCM7, MEAF6, MED21, MIER3, MRPL9, MRPS35, MSL1,
MTA2, MXD1, NADK2, NAGPA, NAP1L3, NHLH1, NIF3L1, NR1D2, NRBP1, NRN1, NSDHL, NUDT10, NUDT11, NUMBL, NUP205, NUP85, NUP88, PAIP1, PAK5, PATZ1, PDIK1L, PDK1, PDS5A, PER1, PHF23,
PIK3IP1, PITPNC1, PLAA, PLEKHO1, POC5, POGK, POLR1E, PPM1K, PPP1R8, PPP4R3A, PPT1, PRMT6, PRP4K, PRPF3, PTPN9, PYM1, QRICH1, RAB33A, RAB8A, RBBP9, RBM12, RBM39, RECQL, RFWD3, RMND1,
RP11-382A20.3, RSPO3, SAP30, SCRT1, SF3B1, SHPRH, SIN3A, SKIDA1, SLC17A6, SLC25A12, SLC25A38, SLC31A1, SLC39A6, SLC4A1AP, SLC5A6, SMCR8, SNW1, SNX14, SORD, SOS2, SOX12, SPIN2B, SRSF3, SRSF7, STAG2,
SUPV3L1, TBC1D12, TDP1, THOC5, TIAL1, TMEM237, TOB2, TOMM40L, TOPBP1, TP53, TRIM3, TRIM37, TRIM8, TRMT6, TRUB1, TXNDC15, UBFD1, UBP1, UBTF, UNG, USF1, UTP18, UTP20, VLDLR, VPS33A,
VSTM2A, WASHC2A, WASHC2C, WBP11, WDR12, WDR75, WNK3, XPO1, YPEL5, ZCCHC8, ZDHHC20, ZFP37, ZFP91, ZFYVE26, ZMYM3, ZMYND11, ZNF160, ZNF304, ZNF345, ZNF473, ZNF570, ZNF649, ZNF689, ZNF736, ZSCAN29

Set: Mt1G Luhmes Sensitive Neurotoxicity GSE150005 2
Study: GSE150005
